TSHZ3 SIRNA BT549 HUMAN GSE79586 RNASEQ UP
Homo sapiens, ChEA3 benchmark signatures

Content: genes that go up after a single transcription factor is knocked out, knocked down or overexpressed (GEO study)

Genes (248):
RPS29, PRDX1, TMSB10, CLIC1, AHNAK, AGPAT5, TMEM167A, ANXA2, PKM, TPM2, CANX, HMOX1, PPP2CB, RPS20, MYH9, PLAUR, INA, PEDS1, RPS6, RHOA, RPS3A, PLAU, CTSL, NIBAN2, MT-ND3,
SH3BGRL3, SLC30A1, ARPC5, PICALM, RPL37A, ERLIN2, NPM1, RRBP1, FBLN2, RPS13, CCT6A, TRAM1, IGFBP3, ERO1A, RPS27A, ACTA2, CCN1, SQSTM1, ARL8B, PABPC1, STAT3, VCP, MAPRE1, EEF1A1, ATP5F1B,
PFN1, ERRFI1, DICER1, SMURF2, HSPA9, LOX, STMN3, TPM3, RPL14, SECTM1, B2M, CSF1, TMEM64, GALNT2, RPS18, NOLC1, RNASE12, RPS21, SLC39A1, NRAS, TOMM5, TNPO1, HMGA2, TMEM245, CD44,
CALD1, HSPA8, UQCRB, FTL, VCL, ATP6V0B, FTH1, RPL29, PTTG1IP, MAPK6, RSL24D1, PPT1, ENTPD4, ADAM19, SSR1, CCN2, RPL39, SEMA3C, ARF3, RPL26, RPL17, ENTPD6, FASN, NT5E, CALR,
DDX21, HSPA5, VIM, PHLDA1, RPL34, SLC7A5, TIMP2, EIF3E, ITGB1, CTSB, UBA52, TXN, SEMA4B, CAV1, RPL22, RPL11, C1QBP, RPL37, TMBIM6, TM2D2, RPL35A, HSPD1, COTL1, RNASEK, BIRC2,
SLC52A2, TPM4, RDH10, PDLIM5, RPS10, GOLM1, ATP2A2, TMEM43, TAGLN, CAPN2, CD70, SPARC, MT-ND2, UBC, CORO1C, GLIPR1, COL4A1, ARF1, S100A11, RPS8, PSMB2, UGCG, PSMB7, COL6A1, CDC25B,
RPL23A, ALDOA, SIX1, JUN, TMED5, TGFBR2, FOSL1, VDAC1, TPM1, NOMO2, PPP2R1B, CEMIP2, UHMK1, RPS24, PTK2, STT3B, ARF4, CTSD, M6PR, IGF2R, RPL5, RPL30, ITGA5, ELOVL5, HYOU1,
UBE2V1, SLC3A2, PTGER4, MGP, CXCL1, TFRC, MT2A, GAPDH, MYOF, BIRC3, EMP1, ATP6V1C1, ADAM9, ITGAV, SLC16A2, RPS17, HSPH1, CDK6, CCND1, UQCRH, MYBL1, TGFBI, CLDN1, ANPEP, ATP5F1E,
EMP3, RPL9, PTGES3, OSTM1, LDHA, PTDSS1, UAP1, MYL12A, EIF5A, TMX2, CAP1, RPS23, WDR1, EPAS1, SLC20A1, RTN4, TNRC6A, CD164, DSTN, SLC25A21, PRSS23, SUCO, HSPA4, TMEM50A, SLC39A14,
SOD2, TMSB4X, MCL1, SHC1, HSP90B1, CD47, GJA1, MT1E, PGK1, EEF1G, RPS14, LAPTM4A, HMGA1, TCP1, ICAM1, PLK2, CYCS, TOMM20, IGF2BP3, CAVIN1, S100A10, TM4SF1, AXL
